CPC006 SKM1 6H-BRD-K54256913-10.0
Homo sapiens, Enrichr library LINCS L1000 Chem Pert

Set type: genes differentially expressed after treatment with a drug or compound
Resource: https://clue.io/

Up-regulated or higher (101):
AAGAB ACAA2 AKTIP ARID5B ATF1 ATP6V0A1 BCKDHB BCL7C BIN3-IT1 BRD3OS CA3 CALU CCKAR CCND2 CDC14A CDC20 CDH3 CEP104 CHAC1 COPZ2 COX7A2 COX7B COX7C CPA2 CRBN
DKFZP434A062 DNAJC6 DNMT1 DOCK6 DTL DUSP6 DYSF EI24 ENSA EPS8L1 ERBB3 EXOSC4 FAM149B1 FBXO7 GPHN H2BC8 HFE HHLA1 HNRNPH3 HOMER2 HUNK IDH3B IFT81 IGF2BP2 IMPG1
IVD JMJD6 JPT2 KAT8 KCNK5 KCNMA1 LMO4 MCOLN1 MIA2 MPZL1 NEMP1 NOS2 NOS3 NOX4 NR4A3 NRG1 NTRK2 OR7C1 P2RY2 P4HA2 PATJ PDE4DIP PHKA1 PID1 PPCDC
PPFIBP2 PPIA PPP2R5A PRKCI PRKG1 PRPF18 PRR14 PTGDR PTPRJ RAD50 RASL12 RPS16 SFRP1 SHTN1 STUM TAF1A TAFAZZIN TBC1D1 TCF7 TFCP2 TJAP1 TNK2 TRMT5 YME1L1 ZNF329
ZNF362

Down-regulated or lower (102):
- ABHD5 (abhydrolase domain containing 5, lysophosphatidic acid acyltransferase)
- ABLIM1 (actin binding LIM protein 1)
- ACOT9 (acyl-CoA thioesterase 9)
- ACRV1 (acrosomal vesicle protein 1)
- ACTB (actin beta)
- ACVRL1 (activin A receptor like type 1)
- ADAMTS2 (ADAM metallopeptidase with thrombospondin type 1 motif 2)
- ADAMTS7 (ADAM metallopeptidase with thrombospondin type 1 motif 7)
- ADGRB3 (adhesion G protein-coupled receptor B3)
- AGL (amylo-alpha-1,6-glucosidase and 4-alpha-glucanotransferase)
- AKR1C1 (aldo-keto reductase family 1 member C1)
- ALDH9A1 (aldehyde dehydrogenase 9 family member A1)
- ALDOA (aldolase, fructose-bisphosphate A)
- ALX3 (ALX homeobox 3)
- AMPH (amphiphysin)
- AOAH (acyloxyacyl hydrolase)
- AOPEP (aminopeptidase O (putative))
- ARHGAP35 (Rho GTPase activating protein 35)
- ASMT (acetylserotonin O-methyltransferase)
- ATP2C1 (ATPase secretory pathway Ca2+ transporting 1)
- ATXN7L1 (ataxin 7 like 1)
- B4GALT1 (beta-1,4-galactosyltransferase 1)
- BABAM2 (BRISC and BRCA1 A complex member 2)
- BACE2 (beta-secretase 2)
- BAZ1B (bromodomain adjacent to zinc finger domain 1B)
- BCAN (brevican)
- BCAT1 (branched chain amino acid transaminase 1)
- BEX4 (brain expressed X-linked 4)
- BIRC2 (baculoviral IAP repeat containing 2)
- BNC1 (basonuclin zinc finger protein 1)
- BPESC1 (blepharophimosis, epicanthus inversus and ptosis candidate 1)
- BTC (betacellulin)
- CAPRIN2 (caprin family member 2)
- CASP6 (caspase 6)
- CD24 (CD24 molecule)
- CD6 (CD6 molecule)
- CDH2 (cadherin 2)
- CDK10 (cyclin dependent kinase 10)
- CENPS (centromere protein S)
- CEP135 (centrosomal protein 135)
- CEP57 (centrosomal protein 57)
- CIAO1 (cytosolic iron-sulfur assembly component 1)
- CIRBP (cold inducible RNA binding protein)
- CLEC1B (C-type lectin domain family 1 member B)
- CLN8 (CLN8 transmembrane ER and ERGIC protein)
- COG7 (component of oligomeric golgi complex 7)
- COMT (catechol-O-methyltransferase)
- CPNE6 (copine 6)
- CREBBP (CREB binding lysine acetyltransferase)
- CRHR1 (corticotropin releasing hormone receptor 1)
- CTBP2 (C-terminal binding protein 2)
- DENND3 (DENN domain containing 3)
- DEPDC1 (DEP domain containing 1)
- DEPDC5 (DEP domain containing 5, GATOR1 subcomplex subunit)
- DHRS12 (dehydrogenase/reductase 12)
- DHX29 (DExH-box helicase 29)
- DHX9 (DExH-box helicase 9)
- DOC2B (double C2 domain beta)
- DOT1L (DOT1 like histone lysine methyltransferase)
- ECEL1 (endothelin converting enzyme like 1)
- EED (embryonic ectoderm development)
- EPB41L1 (erythrocyte membrane protein band 4.1 like 1)
- EPHA3 (EPH receptor A3)
- ESS2 (ess-2 spliceosome associated protein)
- FMO2 (flavin containing dimethylaniline monoxygenase 2)
- FN1 (fibronectin 1)
- FPGT (fucose-1-phosphate guanylyltransferase)
- GAR1 (GAR1 ribonucleoprotein)
- GATA3 (GATA binding protein 3)
- GZMB (granzyme B)
- H1-6 (H1.6 linker histone, cluster member)
- HADHB (hydroxyacyl-CoA dehydrogenase trifunctional multienzyme complex subunit beta)
- HCN2 (hyperpolarization activated cyclic nucleotide gated potassium and sodium channel 2)
- HNRNPH2 (heterogeneous nuclear ribonucleoprotein H2)
- HTATSF1 (HIV-1 Tat specific factor 1)
- ICAM3 (intercellular adhesion molecule 3)
- INPP4B (inositol polyphosphate-4-phosphatase type II B)
- IQGAP1 (IQ motif containing GTPase activating protein 1)
- KHDC4 (KH domain containing 4, pre-mRNA splicing factor)
- KIF14 (kinesin family member 14)
- KIF20A (kinesin family member 20A)
- MTERF3 (mitochondrial transcription termination factor 3)
- NPEPL1 (aminopeptidase like 1)
- OPLAH (5-oxoprolinase, ATP-hydrolysing)
- PGRMC1 (progesterone receptor membrane component 1)
- PPIG (peptidylprolyl isomerase G)
- PRKACA (protein kinase cAMP-activated catalytic subunit alpha)
- QTGAL (queuosine-tRNA galactosyltransferase)
- RAB3A (RAB3A, member RAS oncogene family)
- RFX5 (regulatory factor X5)
- RNH1 (ribonuclease/angiogenin inhibitor 1)
- RPIA (ribose 5-phosphate isomerase A)
- RUVBL1 (RuvB like AAA ATPase 1)
- SCAND1 (SCAN domain containing 1)
- SEC61A2 (SEC61 translocon subunit alpha 2)
- SMNDC1 (survival motor neuron domain containing 1)
- SNTB2 (syntrophin beta 2)
- TGFBR2 (transforming growth factor beta receptor 2)
- TM9SF3 (transmembrane 9 superfamily member 3)
- TMEM267 (transmembrane protein 267)
- ZNF821 (zinc finger protein 821)
- ZNF862 (zinc finger protein 862)
